Organism: Homo sapiens
Source: Harmonizome dataset LINCS L1000 CMAP CRISPR Knockout Consensus Signatures
Set type: gene perturbation
Association: gene-gene associations by differential expression of gene A following perturbation of gene B
Measurement: gene expression by L1000 assay

Increased expression (249):
METRN, ADO, SPON1, CRIP2, CD320, RNASE1, TMSB15A, SPARCL1, BPHL, SST, PRDX2, CHKB, CPE, JCHAIN, RNF167, SPRED2, SPRY1, PLK1, NVL, KLHDC3, LPCAT1, RTN2, GLO1, ZNF395, PDLIM3,
ECI2, BCAT2, TPSAB1, GUK1, SMYD3, CNPY3, C1QTNF3, MYCN, EGLN3, VKORC1, SAMSN1, VPS72, ASPN, IL10RA, RCAN2, CA2, RPS6KA5, RNASEH2A, MFAP2, ENPP2, LSM2, RAMP1, CDCA4, EPHX1, TNNT1,
HLA-DQA1, AURKB, DEGS1, TMEM14B, VWA1, TWIST1, PLA2G2A, BSG, DNAJA3, RNF5, REEP1, FRZB, NXN, FGFR3, PCK1, KIF22, MMP2, PBK, ANGPTL2, SOWAHC, PTP4A3, LAPTM4B, TMEM106C, ST6GAL1, CCL4,
EEF1A2, GSTT1, NBL1, SCG5, FASN, FZD5, AKR7A2, AKR7A3, PTK7, TGFB1, COMP, NDUFB7, CDCA3, RARRES2, ISG15, CST6, ARNT2, NQO2, AMDHD2, APLP1, BIRC5, ELN, SLC29A1, DCXR, CFH,
CRIP1, GUCY1B1, GET3, DNAJC12, PECR, CD8A, DTYMK, BCHE, HIRIP3, CKS1B, MYO1D, SLC6A8, CDKN2C, RAB20, PDE9A, RUVBL1, DCTPP1, CISH, EXOSC4, LUM, COL4A5, COLEC12, SELENBP1, QPRT, KLHL23,
SEPTIN10, IFITM1, CRYM, SIVA1, HCRT, SLAMF7, CLCA1, RPA3, PRIM1, CHMP6, PSRC1, FIS1, PPP1R1A, AURKA, THY1, HOPX, NEFH, UGT2B17, PIMREG, TMPRSS4, LAGE3, ALDOA, FXYD1, UQCRC1, FCGBP,
FAM117A, GUCY1A1, MRPL2, SETMAR, CCL8, MCM5, MAD2L1BP, GPRC5C, LCP1, SDF4, FCGR2B, SLC25A11, DPT, CDK1, FXYD6, TSPAN15, ABCC4, LEPROTL1, MCM2, CD40, FGL2, MYBL2, CDC45, EPHB2, PAM16,
ACTL6A, PSMD10, DLGAP5, RANBP1, POP7, SFRP4, HSD17B8, TENT4A, KCNS3, CYB5A, LGALS1, FST, PMF1, OBSL1, PLA2G4A, HELLS, TIMM22, CLEC3B, VWA5A, JAG2, LST1, GLRX5, EVL, HOXD1, SLC25A1,
TSPAN13, GCAT, CHN1, FAM8A1, SEMA4C, BTK, GOLM1, CCL5, ENO1, TTC38, PI4KA, H2AC25, BARX1, NDP, ESPL1, SNAP25, GJB1, EHMT2, CLU, EVI2A, PLVAP, MRPS18A, XPO7, TM7SF2, LRRC15,
PFKL, CDC42BPB, OGFOD3, H2AZ2, HMGN5, PRPS1, PON3, DCTN3, SPC25, RBX1, ZEB1, NSL1, PGC, CRLF1, NTHL1, TLN1, SELENOP, FANCG, MRPS18B, ITGA7, ILF2, CENPM, HADHA, IFI6

Decreased expression (247):
GABRP, S100A8, KRT15, GNAS, DKK1, ANXA1, S100P, PITX3, TRIM29, KRT7, MAGEA3, HSPB1, CEACAM5, TCN1, S100A9, TACSTD2, CSTA, KRT19, CXCL8, SPRR3, LXN, ALCAM, SLC6A14, CDKN1A, KRT6A,
SERPINB5, TFPI2, NCOA3, DSG3, KRT13, RARRES1, ISG20, BTF3P11, NEBL, MMP1, ANXA3, MAGEA12, SPRR1B, PERP, HSPA1A, CEACAM6, SFRP1, KRT5, CXCL1, ALDH1A1, GPRC5A, TRIM22, SGK1, CCN2, LIPG,
RGS4, ADM, SAT1, DUSP4, S100A11, TM4SF1, SERPINA1, KRT14, ELF5, CCNA2, CTSB, AREG, MMP7, SMURF2, KRT6B, TGFA, PLCB4, SERPINB2, MKNK2, ADD3, STC2, S100A12, IL6ST, KANK1, RCAN1,
IKBKE, TYMS, BMP7, CEMIP, GPX2, PLK2, MME, CRYBG1, RND3, KCNJ16, SCD5, TNFRSF10B, TGM2, HSPH1, RPS27L, TUBB6, CHPT1, SLC2A3, MYB, SP100, KRT23, RRAGD, POU2AF1, SLC35A2, EHD3,
CYP4F3, CHAC1, BCL2A1, OLFM4, PKP1, MTCL1, TGIF1, TSPYL5, PLXNA1, CTSZ, PAX5, PLAUR, COTL1, CA12, ROBO1, MAP1LC3B, FNDC3B, ZFC3H1, DNAJC10, DUSP1, SYT1, AMIGO2, ARMCX3, NTRK2, TPBG,
PLCB1, CDH2, HBEGF, GOLGA8A, LSM5, ATP5F1E, SLC16A4, KLHL24, ZNF185, TLE4, FERMT1, DSC2, SOX4, ZNF512B, MPO, ATF3, SLCO1B3, POU4F1, FOXG1, G0S2, IL6, SERPINB4, FXYD3, ZFAND5, KLF4,
ELF1, PIK3IP1, S100A10, CXCL5, PCDH9, RTCA, RHCG, MBD2, AUTS2, KLF2, IL33R, FGG, C1S, ZBTB10, ANXA2P2, CTR9, PRAME, CST1, HNRNPA1, IGFBP5, GALNT3, MMP12, MET, VLDLR, CDC42SE1,
CRISP3, NMRK1, BAZ1A, CCNG1, CEP170, SPRR2B, OXTR, TCF7, PPP1R15A, RGS13, IL1RN, ELF3, NEAT1, TRIM44, MAGED1, KCNK1, EPHA2, P2RX5, RIPOR2, H2BC5, HGF, PROM1, EGR1, IFRD1, RSRP1,
BACH2, SELL, LYN, PHLDA1, LPIN1, BDNF, TFPI, SH3YL1, MFSD1, SLC35D1, EPS8L2, EYA2, ALDH8A1, MYOF, HOXC6, UNC45A, UPF3B, SLC19A2, GALNT14, SRSF5, ERAP2, ATP1B3, KBTBD11, DDX5, PRRG1,
PABPC4, COBL, TAC1, AKR1B10, SNAPC1, ZMAT3, ASAP2, SMAD3, CYB5R2, KDM5A, TP63, PLS3, LY75, CDV3, WIF1, GADD45A, TPD52L1, FLRT3, VPREB1, SCPEP1, TLR4, MYC

Gene set: SCN1A
sodium channel, voltage gated, type I alpha subunit. The vertebrate sodium channel is a voltage-gated ion channel essential for the generation and propagation of action potentials, mainly in nerve and muscle. Voltage-sensitive sodium channels are heteromeric complexes consisting of a large central pore-forming glycosylated alpha subunit, and two smaller auxiliary beta subunits. This gene encodes the large alpha subunit, and mutations in this gene have been associated with several epilepsy, convulsion and migraine disorders. Alternative splicing results in multiple transcript variants. The RefSeq Project has decided to create four representative RefSeq records. Three of the transcript variants are supported by experimental evidence and the fourth contains alternate 5' untranslated exons, the exact combination of which have not been experimentally confirmed for the full-length transcript.[provided by RefSeq, Jan 2011] (NCBI Entrez Gene Database, 6323)
Link: https://ncbi.nlm.nih.gov/gene/6323
